# Dosage Increase Responsivity Ameliorates GSE104775 1

Organism: Mus musculus
Source: Enrichr library RNAseq Automatic GEO Signatures Mouse
Set type: genes differentially expressed between conditions of a GEO RNA-seq study

Up-regulated or higher (250):
Hexa Ndufaf7 Mrto4 Gtf3c2 Zbtb40 Cd14 Slc15a2 Nat8f5 Dhx30 Rnf213 Pdia6 Nqo2 Ppp1r36 Gmfg Arhgap30 Ubtf Folr2 Asb1 5830417I10Rik Gnb5 Myh14 Tmem200c Postn Rpl39 Lzts3
Rpl15-ps3 Stard8 Sec14l2 Cnot12 Aldh1a3 Rasal3 Plcd1 Fcgr2b Podxl Klre1 Mrps11 Pde4dip Col15a1 Samd9l Col11a2 Aspg Inpp5d Cenpi P4hb Ahnak Ltc4s Spp1 Syne2 Mast3 Lrp1
Ift25 Relb Numa1 Pitpnm1 Sash3 Pitpnm2 Gm10557 Kif5a Mtap Il12a Angptl6 Clip2 Ppp1r37 Arhgap31 Polg Stx4a Ptpn13 Shisal2b Map3k5 Emp3 Tspan18 Gtpbp3 Inhba Slc1a5 AU022252
Ppp1r12c Malsu1 Tst Rhot2 Acot5 Castor1 Dmrta2 Adgrb2 Chst2 Nradd Mapk14 Pbxip1 Igsf6 Gm12663 Gm6158 Plcb2 Tubgcp6 Dgkd Itgb5 Itpa Abhd17a Gfap Ifi30 Sh3tc1 Csmd2
Tead4 Gemin5 Col16a1 Unc13a Sergef Hspa12b Ankrd53 Haus5 Prdx6 Sec61a1 Sapcd2 Mpeg1 Gm10146 Ncf2 Ppp1r16b Sfrp1 Slc11a1 Lag3 Bcl2l12 Shank3 Hip1 Dhx16 Upf1 Cep152 Tbc1d8b
Tnfrsf12a Pdlim4 Tmem119 Hbs1l Mapk11 Lrrc57 Actn1 Rapgef3 Ttbk1 Npl Nxn Rps23 Med13l C4b Sptbn2 Dlgap3 St6galnac4 Camkk1 Rhbdl2 Plec Aldh1l1 Mcm2 Ppp1r3g Ttc7 Gm6548
Znrf3 Rubcnl Mtr Tmem198 Rassf4 Prex1 Spata31f1a Tlr2 Adra1d Itgb2 Ccl9 Nsmf Lratd1 Ctsc Ciao3 Exosc4 Epop Cmc4 Rpl9 C1qc Nrde2 Emid1 Adcy9 Dcun1d5 Rasl10a
Cmtm6 Sema5b Ube3b Scamp2 Ccl6 Sec61b S100a6 Sptb 2310011J03Rik Bcam Rexo1 Ebpl Mlc1 Lgi4 C1qb Dgkh Sipa1l2 Csnk2a2 Thap7 Cflar Sptlc1 Hs3st3b1 Pag1 Taok2 Tyrobp
Blnk Cdh22 Pthlh Ercc1 Alpk2 Sipa1l1 Itga9 Arhgef4 Tmem128 Mertk Ift172 Baiap2 Bsn Gm15542 Spata13 Npepl1 Xlr3b C1qa Cyp4f14 Crnkl1 Csf1r Rplp0 Tagap1 Clic1 Tagln2
Gm13835 Mprip Itpkb Wsb2 Dgkz Bcl2 Madd Gm4149 Rpl22l1 Adgre1 Col20a1 Rps8 Lyz2 CAAA01147332.1 Anxa3 Ncf4 Rhoc Actn4 Arhgap45 Itga10 Gmeb1 Traf2 Kcnip2 Atg4d Sh2d5

Down-regulated or lower (250):
St6galnac3, Mims2, Abca4, Rnasek, Gapdh, Nyap2, Kif18a, Gm16485, Atp6v0c, Wasf1, Terf2, Rnps1-ps, RP23-221P20.2, Lgr4, Gng8, Kif7, Shoc2, Slc2a5, Gm9403, Gm3002, Zmat1, Tsg101, Evl, Zfp553, Ntsr1,
GM26602, Trub1, Nrxn3, Tapt1, Cpped1, Tuba1c, Plaat1, Pcsk5, Necab1, Ei24, Ppp2r2b, Prrg1, Praf2, Tmx1, Trpv6, Tox2, Mtss1, Pafah1b2, Chmp1b2, Rprd1b, Etv1, Far2, Asb18, Btbd8, Trpc1,
Cfap119, Bri3bp, Arpin, Pgm1, Has2, Cobll1, Rab3b, Nacad, Glo1-ps, Syn1, Nova1, Psma3, Parm1, Arrdc1, Slc35f1, Diras1, Glrx, Bche, Polr2a, Saxo2, Foxr2, Apol7a, Pnldc1, Tor4a, Kif6,
Septin6, Ccnk, Cacnb2, Cstpp1, Rab27b, GM21750, Blmh, Rab9b, Cenpw, Ywhae, Nrep, Ldlrad3, Polm, Gng3, Zfp566, Gjc1, Kat14, Noa1, Ramp3, Dld, Sh3bgrl2, Jkamp, Cdkl1, Nedd9, Ido2,
Cbln1, Hykk, Rlig1, Tecr, Neil2, Srp54a, Kcnab1, Selenof, Orc3, Cntnap3, Kcnip4, Arxes2, Il4, Zfp26, Klf5, Zfp965, Cpox, Sucla2, Psmg1, Fbxo7, Xkrx, Lmbrd1, Efcc1, A230052G05Rik, Zbtb18,
Hikeshi, Sgcb, Pck1, Pabpc5, Disp1, Tenm2, Tigd3, Msl3, Vps26a, Uba5, Reep1, Cep20, Wrn, Cd164, Gdi1, Peds1, Dsc2, Prepl, Gm11346, Spata7, Prokr2, Cep68, Tacc2, Tfb2m, Pdgfd,
Mmachc, Pkib, Pabir1, Zc3h12b, Acp7, Atxn7l1, Gm2026, Ufsp2, GM15662, Fam221b, Gm10052, Cmklr2, Tox, Polr3gl, Dlx6, 1810009A15Rik, Sema6d, Tmem175, Mapre3, Igf2bp2, Mblac2, Ptbp2, Rhou, Tti1, Dsc3,
Cdh8, Nxph4, Tuba1a, Sobp, Cdk18, Grb10, Mcf2, Hectd3, BC021891, 1110004F10Rik, Pdlim2, Nrsn2, Ccdc15, Lgi2, Mdp1, Cnst, 9030624G23Rik, Hs6st2, Gpx3, Gm5148, Vamp2, Pfn4, Pcdha6, Lsm7, Zfp414,
Zbtb12, Eny2, Eid1, Cttnbp2nl, Vma22, Mak, Pnma8c, Prr36, Cdkn1b, Pde1c, Ptpre, Gabra5, Fkrp, Plpp2, Atp6v1g2, Ncoa6, mt-Co1, Cxxc4, Mis18a, Sgpp1, Efhc1, Pwwp3b, Wdr17, Gla, Vsnl1,
Rit2, Tmeff1, Grem2, Gm9531, Ccdc166, Smtnl2, Gm12693, Gm10250, Vash2, 3110001I22RIK, Scrn2, Gucy2g, Smad9, Rab3c, Ptger3, 1110059E24Rik, Ube2n, Blcap, Ube2d1, Pipox, Stam, Fignl1, Tshz3, Lgi1, Pih1d2

Study: GSE104775
